BRD-A09722536_-666_HT29_6.0_h_10.0_um
Homo sapiens, Harmonizome dataset LINCS L1000 CMAP Signatures of Differentially Expressed Genes for Small Molecules

Set type: small molecule perturbation
Association: gene-small molecule associations by differential expression of gene following small molecule perturbation
Measurement: gene expression by L1000 assay

Increased expression (2):
NOTCH1, NVL

Decreased expression (3):
- NQO1 (NAD(P)H quinone dehydrogenase 1)
- TESC (tescalcin)
- DKK1 (dickkopf Wnt signaling pathway inhibitor 1)
